Organism: Homo sapiens
Source: CM4AI KOLF21J CRISPRi Gene Perturbation Atlas, Harmonizome

Up-regulated genes (274):
AADAT ABCA3 ABCG5 ACKR1 ACOT1 ACTL10 ADAM29 ADAMTSL2 ADRA1D AGBL4 ALX4 AMHR2 ANKRD30B APOBEC3H APOC4 ARHGEF5 ARSD ART1 ASB11 ASB5 AVPR1B BARHL2 BEX3 BRD3OS BSX
BTBD7 BTNL3 C10orf67 C11orf97 C17orf107 C19orf67 C1QL2 C20orf144 C3orf62 CABP4 CARNS1 CBFA2T2 CCDC13 CCN3 CCN5 CD101 CD8B CDHR5 CEP131 CERKL CGA CIMAP1B CIMAP2 CNTF CPA1
CRIP1 CRYBB2 CSAG3 CSGALNACT1 CTRL CTXND2 CXCL16 CXCR5 CYP2E1 CYP4A11 DBP DEFB135 DLGAP3 DMTN DNAH14 DNMT3B DPH7 EDEM2 ENTPD8 ERAP2 ERGIC3 F2R FAM151A FAM209A FAM221B
FAM228A FAM240C FBXO15 FGL2 FRMPD1 GABRD GCM1 GDF9 GLRA1 GNG8 GOLGA6C GRAP GSTT2 H3-5 HES2 HIC1 HLX HPS1 HSD3B7 HTR7 IFIT2 IL11 IL1R1 IRF2BPL IRX4
ITGA11 ITGBL1 KCNA6 KCNE1 KISS1 KLF2 KLHL10 KLRG1 KRT40 KY LGALS4 LGALS7B LGALS9 LHX1 LIPG LIX1 LMOD3 LMX1A LMX1B LNPK LOC124902436 LOC124906892 LOXHD1 LRRC24 LSM12
LY6K LY96 MAMLD1 MARCHF9 MEF2D MEP1B MGAT1 MIB2 MLXIP MMP28 MRC1 MT1G MT2A MTX2 MUC5B MYG1 MYL4 MYO1A MYOM3 NANOS2 NAPSA NCOR1 NDUFB1 NECAB2 NFE2
NIBAN3 NLRP3 NLRP6 NOP10 NPIPA1 NPPC NR2C2 NRG1 NRGN NTNG2 NUDT19 NUDT3 NXPE1 NYAP1 NYAP2 ODAD1 OR9H1 OTUD6A P2RX1 P2RX2 P2RX3 PAFAH2 PALB2 PCDHA2 PCDHB4
PCDHB7 PCDHGA11 PCDHGB5 PCP4L1 PDE6A PHGR1 PIDD1 PIH1D2 PNMA6F PODN POU2AF1 PPP1R14C PRMT5 PRSS38 PRTFDC1 PSMC6 PSTPIP1 PTH2 PXT1 RAB42 RAD51D RAP1GDS1 RFPL3 RIIAD1 RNASE9
RNF11 RNF121 ROPN1B RTN4RL1 SACK1A SDR16C5 SERHL2 SERPINE3 SERPINI2 SERTAD4 SH3D19 SHFL SHOX SIM1 SIRT1 SLC16A10 SLC22A16 SLC26A9 SLC35B2 SLC66A1 SMIM18 SMIM35 SMIM36 SMTNL1 SOX2
SPAAR SPEGNB SPIN1 SPP2 SRGN SSC5D SSMEM1 SST SSTR2 SV2A TAS2R19 TAS2R31 TBC1D10A TBC1D10C TBC1D3I TCAF2 TDO2 TEX29 TGM1 THBS1 TICAM1 TIGD3 TMEM156 TMEM17 TMEM244
TMEM9 TMPRSS4 TNFSF15 TOMM20L TP53BP1 TPSB2 TRIM14 TSPAN17 TSSK1B TTYH2 UBAP2 UCN UNC13A VN1R1 VPS13B WBP1L WFDC1 WT1 XKR3 XRN2 ZNF211 ZNF556 ZNF804A ZZEF1

Silenced gene: TCEAL4
